Organism: Homo sapiens
Source: DSigDB
Evidence: expression signature from Connectivity Map microarrays

Up in HL60 cells (39):
- SLC2A5 (solute carrier family 2 member 5)
- GNA13 (G protein subunit alpha 13)
- TMEM230 (transmembrane protein 230)
- MCM4 (minichromosome maintenance complex component 4)
- CLIC4 (CLIC family member 4)
- STX16 (syntaxin 16)
- CCNG2 (cyclin G2)
- NXT2 (nuclear transport factor 2 like export factor 2)
- PRKAR1A (protein kinase cAMP-dependent type I regulatory subunit alpha)
- DDX3X (DEAD-box helicase 3 X-linked)
- CD46 (CD46 molecule)
- FLI1 (Fli-1 proto-oncogene, ETS transcription factor)
- WDR1 (WD repeat domain 1)
- CCNE2 (cyclin E2)
- ADAM10 (ADAM metallopeptidase domain 10)
- LYST (lysosomal trafficking regulator)
- VAMP3 (vesicle associated membrane protein 3)
- SLC25A40 (solute carrier family 25 member 40)
- TMED2 (transmembrane p24 trafficking protein 2)
- EXOC5 (exocyst complex component 5)
- FH (fumarate hydratase)
- API5 (apoptosis inhibitor 5)
- CDV3 (CDV3 homolog)
- GTF2I (general transcription factor IIi)
- ERLIN1 (ER lipid raft associated 1)
- CXCL8 (C-X-C motif chemokine ligand 8)
- UBXN4 (UBX domain protein 4)
- CASP2 (caspase 2)
- HSPA13 (heat shock protein family A (Hsp70) member 13)
- LMAN1 (lectin, mannose binding 1)
- RAB5A (RAB5A, member RAS oncogene family)
- MAT2A (methionine adenosyltransferase 2A)
- ATP13A3 (ATPase 13A3)
- CAPRIN1 (cell cycle associated protein 1)
- YWHAZ (tyrosine 3-monooxygenase/tryptophan 5-monooxygenase activation protein zeta)
- EIF2S3 (eukaryotic translation initiation factor 2 subunit gamma)
- SCYL2 (SCY1 like pseudokinase 2)
- PSAT1 (phosphoserine aminotransferase 1)
- COPA (coat protein complex I subunit alpha)

Up in MCF7 cells (1):
- IFI6 (interferon alpha inducible protein 6)

Down in PC3 cells (100):
FCF1 SENP2 CDC6 KLHL20 PRKDC YWHAE CHURC1-FNTB PRPF31 SEC23A PSEN1 CNOT8 ERLIN1 EXOSC2 FARS2 CDK2 MET FARSA GDI2 KRIT1 GLUL PRPF4 TMCO1 MAP3K7 TSN TMED2
XPNPEP1 SLC16A3 SCAMP1 ATG5 PSMC3 HNRNPC MAPK9 MAPK1 UBE2G2 EIF2S3 GLE1 FNTB ATP6V1C1 LPIN2 MRPS12 TFDP1 MSH6 ATP6V1A SKAP2 SLC29A1 GULP1 TSPAN4 FH MIR3620 TAF9B
ANP32A CALU PXN SMARCA2 CCNE2 COMMD10 SPAG9 MTMR1 DNAJB6 LSM7 ARF1 PEG10 SS18 ILF3 BUB1 CDV3 GPR176 YIPF5 BIRC5 TMEM135 CLDN4 PRP4K CD46 SNAP23 GNS
EXOC5 MED6 KPNA1 COPE CHM DDX3X NUP50 MPDU1 AK2 DHFR XPO7 APLP2 SRSF1 MAT2A MTFR1 APP TUBGCP5 PSAP SPTLC1 UBXN7 DHX9 GTF2I CD59 CLIC4 SCARB2

Up in PC3 cells (7):
EEF1D, LILRB2, RPL14, RPL37A, RPL38, RPS11, TCF3

Compound: hesperidin
